Organism: Homo sapiens
Source: Enrichr library Old CMAP
Set type: genes differentially expressed after treatment with a drug or compound
Resource: http://www.broadinstitute.org/cmap/

Up-regulated or higher (100):
ABAT, ABCG1, ABHD6, ABTB2, ADRB2, AHR, AKAP13, ALAS1, AQP3, ARHGAP26, AVPI1, BACH2, BAIAP2, BAMBI, BCL6, BMAL1, C2CD2L, CCN1, CCN2, CDC42EP3, CDKN1A, CFAP69, CITED2, CPM, CRISPLD2,
CXCR4, DENND3, DNAJC6, DUSP1, DUSP10, DUSP5, DYRK3, EFNB2, EGR2, EIF5A2, ELF3, ELOVL4, EMP1, EPHB3, EPPK1, ETV6, EXT1, FABP4, FYN, GLRX, GPRC5A, GTF2B, H1-0, H1-10, H2AJ,
HERPUD1, HOXA1, ING1, INSIG1, IRF6, IRS2, KCNJ2, KIAA1659, LINC00312, LMCD1, LPIN1, MAP2K3, MEF2C, MMP1, MMP16, MYBL1, NEAT1, NEDD4L, NEDD9, NFIL3, OASL, PCDH9, PDGFRA, PLK2, PMAIP1,
PRKCD, PTCH1, PTGER4, RAB11FIP1, RAI2, RETREG1, RGL1, RGS4, RHOB, RNF24, SAT1, SLC30A1, SLC9A1, SQLE, ST3GAL5, STC1, STK17B, SYT1, TBPL1, TNIK, TRAFD1, TUBB2B, TUFT1, UBTD1, ZCCHC14

Down-regulated or lower (100):
- ACTMAP (actin maturation protease)
- ACTR8 (actin related protein 8)
- ADNP (activity dependent neuroprotector homeobox)
- ARSJ (arylsulfatase family member J)
- ATF1 (activating transcription factor 1)
- BANP (BTG3 associated nuclear protein)
- BCAR3 (BCAR3 adaptor protein, NSP family member)
- BOLA1 (bolA family member 1)
- C10orf88 (chromosome 10 open reading frame 88)
- C2CD5 (C2 calcium dependent domain containing 5)
- CASD1 (CAS1 domain sialic acid O acetyltransferase 1)
- CBR3 (carbonyl reductase 3)
- CCNB2 (cyclin B2)
- CDC7 (cell division cycle 7)
- CDK5RAP2 (CDK5 regulatory subunit associated protein 2)
- COA7 (cytochrome c oxidase assembly factor 7)
- COG7 (component of oligomeric golgi complex 7)
- COIL (coilin)
- CRYBB2P1 (crystallin beta B2 pseudogene 1)
- DENND1B (DENN domain containing 1B)
- DEPDC1 (DEP domain containing 1)
- FST (follistatin)
- GABPA (GA binding protein transcription factor subunit alpha)
- HAS2 (hyaluronan synthase 2)
- HIRIP3 (HIRA interacting protein 3)
- HMGA2 (high mobility group AT-hook 2)
- IFIT2 (interferon induced protein with tetratricopeptide repeats 2)
- IL7R (interleukin 7 receptor)
- INHBB (inhibin subunit beta B)
- INTS14 (integrator complex subunit 14)
- KAT5 (lysine acetyltransferase 5)
- KBTBD2 (kelch repeat and BTB domain containing 2)
- KBTBD4 (kelch repeat and BTB domain containing 4)
- KCNN4 (potassium calcium-activated channel subfamily N member 4)
- KEAP1 (kelch like ECH associated protein 1)
- KIF14 (kinesin family member 14)
- KMT5B (lysine methyltransferase 5B)
- LIF (LIF interleukin 6 family cytokine)
- LMNB1 (lamin B1)
- LPAR1 (lysophosphatidic acid receptor 1)
- LRIF1 (ligand dependent nuclear receptor interacting factor 1)
- LUC7L2 (LUC7 like 2, pre-mRNA splicing factor)
- MANEA (mannosidase endo-alpha)
- MCM9 (minichromosome maintenance 9 homologous recombination repair factor)
- MEPCE (methylphosphate capping enzyme)
- MISP (mitotic spindle positioning)
- MSL1 (MSL complex subunit 1)
- NACC2 (NACC family member 2)
- NDC80 (NDC80 kinetochore complex component)
- NMI (N-myc and STAT interactor)
- NUPR1 (nuclear protein 1, transcriptional regulator)
- PARP2 (poly(ADP-ribose) polymerase 2)
- PDZD2 (PDZ domain containing 2)
- PEX12 (peroxisomal biogenesis factor 12)
- PHF11 (PHD finger protein 11)
- PMM2 (phosphomannomutase 2)
- POLM (DNA polymerase mu)
- PPAN (peter pan homolog)
- PPP1R8 (protein phosphatase 1 regulatory subunit 8)
- PPP4R3B (protein phosphatase 4 regulatory subunit 3B)
- PRPF38B (pre-mRNA processing factor 38B)
- QRICH1 (glutamine rich 1)
- QTRT1 (queuine tRNA-ribosyltransferase catalytic subunit 1)
- RBM23 (RNA binding motif protein 23)
- RBM4B (RNA binding motif protein 4B)
- RIN2 (Ras and Rab interactor 2)
- RIPPLY3 (ripply transcriptional repressor 3)
- RPRD2 (regulation of nuclear pre-mRNA domain containing 2)
- SCAF8 (SR-related CTD associated factor 8)
- SERPIND1 (serpin family D member 1)
- SETMAR (SET and mariner transposase domain methyltransferase)
- SFMBT1 (Scm like with four mbt domains 1)
- SLC2A10 (solute carrier family 2 member 10)
- SMAGP (small cell adhesion glycoprotein)
- SRSF4 (serine and arginine rich splicing factor 4)
- STXBP3 (syntaxin binding protein 3)
- TACO1 (translational activator of cytochrome c oxidase I)
- TGFB1I1 (transforming growth factor beta 1 induced transcript 1)
- THAP1 (THAP domain containing 1)
- TLCD3A (TLC domain containing 3A)
- TMED1 (transmembrane p24 trafficking protein 1)
- TMEM168 (transmembrane protein 168)
- TMPO (thymopoietin)
- TNFRSF12A (TNF receptor superfamily member 12A)
- TRAF6 (TNF receptor associated factor 6)
- TRIB3 (tribbles pseudokinase 3)
- USP21 (ubiquitin specific peptidase 21)
- VEGFC (vascular endothelial growth factor C)
- XBP1 (X-box binding protein 1)
- YEATS4 (YEATS domain containing 4)
- ZC3H4 (zinc finger CCCH-type containing 4)
- ZC3H7A (zinc finger CCCH-type containing 7A)
- ZFYVE16 (zinc finger FYVE-type containing 16)
- ZNF165 (zinc finger protein 165)
- ZNF232 (zinc finger protein 232)
- ZNF239 (zinc finger protein 239)
- ZNF274 (zinc finger protein 274)
- ZNF32 (zinc finger protein 32)
- ZNF787 (zinc finger protein 787)
- ZZZ3 (zinc finger ZZ-type containing 3)

Gene set: vorinostat-1220
